Organism: Homo sapiens
Source: BioGRID ORCS
Library: Human Improved Genome-wide Knockout CRISPR Library (CRISPRn, knockout, Cas9)
Format: Pool, negative selection
Genes scored: 17995
Analysis: MaGeCK
Hit criterion: Score.3 (FDR) < 0.05
Study: Chai AWY (2020), PMID 32990596

Hits (1234):
PPP1R8, CENPM, TPI1, RPL13, PSMB5, MAD2L1, RAN, CRCP, GPN2, SF3B5, CTDP1, CDC27, SNRPD3, EIF4A3, WDR74, VPS28, PPWD1, POLR2B, PRMT1, BIRC5, DTL, PTPN23, CCT8, PUF60, ARFRP1,
CDC20, SUPT6H, SBDS, RPA3, PSMG4, TINF2, SF1, AURKB, ATP6V0C, CCT3, SEC13, SRSF2, FAU, MARS1, PPP2CA, INTS11, MRPL21, ALG2, RPS8, YRDC, RPS19, ATP6V1A, WDR77, DHDDS, SF3B3,
GTPBP4, LSM4, POLD1, RUVBL2, POLR2H, CIAO2B, PFDN6, PCID2, NUP93, KIF23, PCBP1, DDX54, CNOT3, CDK1, SARS1, CSE1L, POLR2F, RPL36, INTS9, MFAP1, PSMA7, PSMB4, MCM2, TRAPPC3, SDHC,
CPSF3, WDR18, NUP88, EIF3A, POP5, SNU13, RACK1, LAS1L, SPC24, PSMB2, SF3B6, PRPF19, FDX2, ANAPC10, ESPL1, PRPF31, LUC7L3, NUDT21, OGT, GRB2, SOD1, PHB2, ARIH1, CCNK, TSR2,
RANGAP1, RPAP1, MCM3AP, EGFR, RTCB, IGBP1, TOP2A, AP2S1, UBE2I, NOL9, ERCC2, GMPPB, USP39, TRAPPC1, RBMX, NAT10, UBA52, WDR73, ELAC2, IMP3, LSM7, U2AF1, GTF2A2, SMC6, EIF1AX,
UBE2M, CFAP298, CKAP5, POLR3A, EIF2B4, NCAPG, POLR2A, RRS1, GPI, PRPF8, HSPA9, NAA50, PPP4C, LARS1, BANF1, GINS2, NPLOC4, TONSL, RBX1, USP5, CTCF, RPL28, RBM10, GPN1, CLP1,
PHAX, CDT1, MED26, SACM1L, VCP, RPL18A, SNUPN, SYMPK, ZFX, PRMT5, GPKOW, LEMD2, IARS1, BUD23, RPL4, RPS12, RPS11, UFD1, ELL, DDX5, TOE1, EIF3D, MAX, POP1, XAB2,
RBBP4, UXT, RELA, GNB1L, DIMT1, RCC1, SNW1, NSL1, NUTF2, RAD51, DNM2, ATP6V0D1, SNRPD1, DTYMK, LONP1, RRM1, POLR2C, XRCC6, HNRNPL, CHMP7, POLR1B, ATP6V1B2, DYNLRB1, CDC16, PFDN5,
PLK1, HYPK, EIF3I, KAT8, RPL18, DYNC1I2, ABCB7, HNRNPK, COPB2, NOP58, NIP7, TELO2, YARS1, POLR2M, ENO1, PSMC3, NUP133, RPL37A, AQR, FDXR, FBXW11, RPS9, MCM7, ZWINT, TSLIG1,
WDR33, CENPA, ALG1, EXOSC6, TRNT1, SUPT5H, DDB1, WDR75, RAD51C, DDX41, PPAN, H2BC9, GSPT1, FNTB, SNRPB, INTS6, EFL1, CDIPT, MYC, AARS1, PGD, TUBGCP4, SARS2, ILF3, VARS1,
SART3, GEMIN4, MDN1, HNRNPU, PTPA, SNRNP25, LSM10, IKBKG, ERH, TOP3A, ATP5F1A, TXNL4A, DMAP1, GNL3, U2AF2, SKP1, MED24, HDAC3, NHP2, DCTN3, POLR3B, OIP5, USP8, GUK1, IKBKB,
SHQ1, EIF2S3, METTL16, RBM14, RPS3, RPLP1, FARSA, MED27, TRMT112, SRSF1, EIF3B, RPS20, SNRPF, HEATR1, DDX49, ACTR1A, PAK1IP1, NSF, DUT, SMC1A, COPB1, ALDOA, TANGO6, MCM5, RFC5,
UBA1, RPA1, RPL10A, NELFCD, TTC27, RPS23, ZPR1, IPO13, SS18L2, ABCE1, ANAPC2, CAPZB, SMU1, TUT1, TBCB, NLE1, MAD2L2, PSMC4, TAF1, UBL5, PMF1, TIMM10, TRAPPC8, TICRR, SF3B4,
CDK9, RPL23, POLR1E, RPP21, RBM25, HSCB, BRF1, DHX8, SRSF11, RPP38, IPO11, COPG1, MAK16, MOCS3, FNTA, UGCG, WDR43, ORC6, UPF2, RPE, LTO1, MED4, COPA, MED11, RPL15,
DHPS, RPF1, PKMYT1, CCNA2, CDK11A, NOP16, ARL2, CCNH, TRIM37, DKC1, MYBBP1A, RPA2, PSMB7, CHUK, CDC23, PSMD3, CHEK1, RMP24, CLASRP, PLK4, GINS1, POLR2L, SDE2, NCBP1, DCTN5,
KIF11, BCL2L1, NARS1, EIF6, ECD, UBE3D, HIRA, GRWD1, TTI2, CTC1, GPX4, RABGGTB, SAE1, UPF1, CHMP1B, CDC45, THOC3, CIAPIN1, GTF3C5, MRPL34, BUB3, SNRPD2, DYNC1H1, TSR1, MED20,
MEPCE, POLR2G, SRP19, UTP4, RACGAP1, PSMA6, PRPF38B, TOMM22, PLRG1, DDX56, PSMA1, PCNA, MED16, XRCC3, NSA2, MYH9, NFRKB, RPL35, PSMB3, NUBP1, CHAF1B, RPL13A, GEMIN8, ERCC3, RSL1D1,
COPS5, BRD4, NDE1, AAMP, TAF6, RRP12, POLR2E, PHB1, MED9, PPP2R1A, CHMP2A, B3GNT2, CIAO1, BMS1, PPIL2, GABPB1, TUBGCP6, COPZ1, SMC5, DDX20, MED12, EIF3F, PRELID1, CDK6, LYRM4,
EIF5A, ATMIN, WDR7, MAT2A, PFDN2, DDOST, SRSF7, CLSPN, NCBP2, SYS1, RRP9, LETM1, COPS6, XRCC5, LSM2, SRP54, CHCHD4, PGGT1B, KRR1, UBTF, FOXM1, POLR2D, PPIL4, CRNKL1, EFTUD2,
ATP5F1D, DNAJA3, RHEB, DHX37, FARSB, EIF4A1, CDC7, KEAP1, PKM, ALG14, RPL27, RTF2, UQCRC1, THAP1, JUNB, POLR1F, SLC35A2, PRPF40A, PCBP2, CCAR1, RPS16, CTPS1, RAE1, HINFP, DHX9,
PRELID3B, TFDP1, ANAPC1, WDR82, WARS1, RPL8, CENPK, TPR, MYBL2, KIF18A, TUBG1, TCP1, TYMS, POLR3K, CENPN, EEF2, HJURP, PPME1, PWP2, TAF1C, ACTB, ELOB, RPLP2, DDX10, PSMA3,
RPS7, SPOUT1, NOP56, SRBD1, LCE2A, TBCD, DDX21, EIF2B2, ACTR10, USP7, VRK1, CDC73, RIOK2, SON, TUBA1B, RPL27A, SMC3, RPL19, EXOSC9, SF3B2, NRF1, DDX47, RNF31, KNTC1, UTP20,
POLA2, TOPBP1, CARS1, UBE2G2, ACIN1, NRBP1, MPI, GTF2E1, NOM1, SLC35B1, CCND1, PISD, COX11, VIRMA, UTP25, ARHGEF7, RIOK1, MVK, DHX15, YJU2, VPS25, TRIAP1, GAK, NSMCE1, POLR2I,
NVL, PSMA2, GLRX5, SNRNP70, GINS4, ZBTB17, NELFB, PSMD2, UMPS, NUP160, SKP2, ELP1, ANKLE2, NUP205, NEDD8, AHCY, POLR3C, EAPP, DICER1, LSM5, DAP3, H2BC4, WDR12, SRSF3, SUPT16H,
NDOR1, RBM17, USP14, SDAD1, TBL3, EPRS1, CLNS1A, CHORDC1, RPL3, AFG2B, RPF2, TTC4, CHMP3, PRPF4, SPDL1, TNPO1, CSTF3, NOSIP, MARS2, BRF2, SMG7, NHLRC2, ANAPC11, SNAPC3, AP2M1,
ARMC7, CXXC1, ATP6V1G1, PGAM1, GNL2, HNRNPH1, NUP62, MRPL47, WDHD1, ARID2, GFPT1, MVD, COX6B1, PAM16, PDPK1, CSNK1A1, RIC1, SLC4A7, PGM3, STRAP, CHMP4B, TIMM44, H2AC14, PRPF38A, BTG1,
GTF2B, NSMCE3, SNRNP40, MTREX, AARS2, PRC1, PSMB6, PDRG1, KPNB1, CMPK1, SETD1A, UROD, TXNL4B, RPS18, RPS4X, KDM8, NOL10, PARS2, CNOT7, ALG13, RBBP5, AIRIM, USPL1, QARS1, PSMD6,
CPSF2, SUPT4H1, TCOF1, HTATSF1, MRPS21, SLC39A7, RPL36A, GARS1, MRPS25, SKIC8, CDK2, THOC5, UFC1, POLE, SNAPC2, INO80, LSM11, CDC37, THOC2, SNRPA1, NUP50, GTF3C1, GTF3C4, SOD2, CDC5L,
PMPCB, FARS2, UBE2K, INTS10, NOL6, UFL1, KARS1, CRKL, MED28, BUB1B, POLR1C, DNMT1, YAE1, EXOSC8, GEMIN7, SSU72, RNMT, ABT1, STX4, SNRNP200, PYROXD1, COASY, SRCAP, NUBP2, ILF2,
HCFC1, FBXO5, MIS18BP1, CHERP, SFPQ, PES1, ACTL6A, CPSF1, WDR5, IPO9, INTS3, ATP6V0B, MRPS27, RFC4, GNL3L, ARMC5, TXN, GBF1, NUS1, DBR1, CSNK2A1, NIFK, PHF5A, TRAPPC5, ISCU,
EIF4E, SMARCD1, RPP14, PAFAH1B1, TSEN2, CSNK2B, MRPL50, PPA1, VMA22, B3GNT5, SRPRB, SF3A2, PRR13, GGPS1, GEMIN5, HAUS1, TUBB, MED23, SMC4, FOSL1, STAMBP, HAUS7, SNRPB2, XRN2, ZBTB7A,
TP53RK, NDUFAB1, MMS19, RPS19BP1, ANAPC5, HAUS6, FADD, TRMT5, COQ4, THG1L, HAUS5, CINP, SAMM50, CHMP6, CAD, TNFAIP3, SEC63, PSMD14, HGS, EDC4, PNKP, BUD31, PSMD1, YKT6, PSMD11,
SNRNP27, RMP64, RRM2, SLC25A3, PSMC6, BNIP1, HMGCS1, TIMM29, MED22, RCL1, DHX16, LIMS3, PPIL1, MCM4, POC1A, WEE1, GTF2E2, CENPC, PTBP1, FAAP24, SPRTN, SF3A3, TSG101, PSMD13, GTPBP8,
PCF11, TRRAP, KCMF1, RPL14, EIF3J, AMD1, MRGBP, UBE2D3, MRPL38, YARS2, WDR3, LCMT1, NELFA, EXOSC3, CAND1, NDUFA6, U2SURP, NDUFA13, GTF2H3, RPLP0, UBAP1, TTC1, MED30, NAA15, ORC1,
RRP1, CFAP20, INTS4, NUP85, LIN52, CTNNBL1, MED6, JMJD6, PMM2, NDUFA11, HMGCR, UBE2N, VPS18, MIS12, KIF22, NAA20, SMS, CHTF8, ING3, IDH3A, PDCD7, BOP1, RFC3, ELOF1, CENPW,
PITRM1, MED18, WDR83, TUBGCP3, SMG6, HMGA1, MCM6, TLK2, SMARCA5, ZWILCH, CDC123, DNAAF10, SMARCB1, WDR70, NOP14, NUDC, CWC22, H2BC6, DDX51, EIF1, MCMBP, TOP1, EIF3L, EP400, RPL31,
CEBPZ, MRPS2, SUPV3L1, GTF2H2C, UQCRFS1, SLC2A1, MCM3, EXOSC4, GALE, POM121C, PSMD12, GTF2F1, SETD2, SF3A1, ZBTB35, NUCLEOLIN, DR1, UTP6, EBNA1BP2, UBE2S, PAF1, SNF8, CHCHD1, TAF7, DNAJC9,
ZNHIT2, RAD51D, HAUS4, CLTC, EXOSC2, TUFM, TIMM22, EIF2B3, GNPNAT1, ACOX1, MRPS34, MRPL55, LTV1, RPL24, RGP1, TOMM40, SCO2, H2BC3, POLR1H, TAF12, MCRS1, NCAPH, TAF10, EIF4E2, CCNL1,
ELP4, TEX10, KIF4A, STAG2, EIF2B5, CIAO3, URB1, TUBGCP5, MARK2, DDX6, STX18, C19orf53, XRCC2, POLA1, SKA2, ZNF830, MRPS6, ITGB1, GRPEL1, INTS13, MRPS16, DONSON, CCT7, RSPH10B2, TUBGCP2,
URI1, TEAD3, TRAPPC11, H2AC17, IRF2BP2, NUP214, PAXBP1, EIF1AD, TIMM13, MED17, NDUFB9, MRPL57, PELO, DOHH, GABPA, PTPN11, NUF2, NCAPD3, KANSL3, ENY2, SNAPC1, KNL1, RABGGTA, ZBTB11, GTF2A1,
RPS21, CENPO, PMVK, DDX39B, DNAJC11, WTAP, TPRKB, NOB1, STN1, SAP30BP, GEMIN6, SRSF6, CYB5R4, NAF1, RPS13, DDX18, INTS5, DDX27, PSMA5, TMEM165, TFPT, ALG11, DDX52, CD44, NPAT,
RTEL1, TEN1, COX4I1, COPE, TMED10, RPS24, MAP3K7, EIF3CL, INTS12, ZC3HC1, PRIM1, DARS1, WDR1, CCT5, TERF1, YJU2B, POLR3H, MED25, NOC4L, FEN1, TAF4, SPC25, EMC7, TAF1B, LAGE3,
COPS2, EWSR1, SAP18, PNO1, DCTN2, ATXN10, ZNF207, PELP1, RPAIN, BCAS2, ANAPC4, TTK, CCDC59, APIP, AFG2A, RPL23A, TFB2M, ATP5PO, RPAP3, COG3, POT1, UTP15, ACTR8, PSMG3, OSGEP,
MRPS22, PABPN1, POLE2, POLD3, NAPG, NAA30, NDUFA8, NMT1, SRSF10, SMC2, MRPS11, UBE2L3, RBBP6, CHAF1A, MED31, HEXIM1, UGP2, MASTL, PNPT1, METTL14, NOC2L, PQBP1, RNPC3, NDUFB4, TBC1D20,
PSMD4, RPN1, RNF20, PPA2, SSB, INCENP, PMF1-BGLAP, MESD, GRK2, ZRANB1, YIPF5, BTAF1, GATB, EAF1, EIF3G, SIGLEC11, NOL7, 729574, DCTN6, DHX29, MRPL41, RNGTT, RAC1, MED21, PEX10,
SHC1, TFB1M, TIMM17A, ZNHIT3, TADA2B, WDR36, COA5, MTMR4, EXOSC5, RPL6, ATP6V1E1, ATP2A2, SPICE1, ATRIP, MRPS10, E2F1, MED8, NFATC2IP, KLF16, DHX35, INPP5A, LIAS, CARNMT1, NSMCE2, DHRSX,
METTL17, GET3, NUP188, GAPDH, PRPF3, ATP6V1C1, MED29, PNN, MATR3, TFRC, BRD8, TUBE1, NCAPH2, YY1, ELP2, CANT1, HUWE1, CCT2, DHX36, RPL5, EXOSC7, MAPK1, RBM19, TRPM7, SNRNP35,
TTI1, MRPS35, PPP1R12A, RHOQ, EIF2S1, DDX59, FKBPL, RPN2, PRPF6, KDM2A, DPAGT1, YEATS4, SLC7A6OS, RPL17, SOFU1, YTHDF2, NAPA, SLMAP, AHCTF1, WWTR1, VMP1, TUBA1C, TAF1A, E2F3, TARS1,
MRPL28, SCD, BCS1L, TNIP1, NEDD1, EPOP, THOC7, RNF4, MROH6, PLAA, THOC1, CMTR1, SRFBP1, SLX4, NOPCHAP1, OSBP, ARHGAP11A, LSM3, NSMCE4A, RPS15A, GRAPL, GGTLC2, DCP2, SLU7, TXNRD1,
METAP1, RPL26, RPS15, KANSL2, H4C12, IFITM3, ALG1L1P, NPIPA5, SNRPE

Screen: Cell-essential genes in ORL-174
Authors screened for genes whose KO resulted in decreased fitness in this oral squamous carcinoma cell line
Cells: ORL-174 (Oral Squamous Cell Carcinoma Cell Line)
Setup: Timecourse, 18 Days
Phenotype: cell proliferation
